BRD-K95864593
Homo sapiens, Harmonizome dataset LINCS L1000 CMAP Chemical Perturbation Consensus Signatures

Set type: small molecule perturbation
Association: gene-small molecule associations by differential expression of gene following small molecule perturbation
Measurement: gene expression by L1000 assay

Increased expression (188):
LUC7L2, NDUFV2, LARP7, VCPKMT, EIF1B, NOAZFP, TAB2, EMC2, BRD7, ATP5PB, CLEC2D, MMP19, PNN, IFI16, MAGEA3, PSMC6, RPS27L, ASCC1, UBE2V2, PTPN2, CRYZ, NKTR, PSMA2, GNPDA1, SEC23A,
CAPZA2, CLUL1, SMARCC1, HNRNPDL, TDP2, MOB1A, MCM3, CLK2, SIAH1, LRP12, RTRAF, ATXN3, SERINC5, NAPG, PSMA5, DUSP11, ROCK1, RAN, ZNF701, MED28, GRB14, TCF12, ACTR10, SNRPB2, C14orf93,
TPR, SELENOF, PLAGL1, NEMF, RABGGTB, MYRF, PMPCB, RBM5, PRKD1, PELI1, STXBP5L, LAMTOR3, KAT6A, PDE6H, SCCPDH, SRSF4, FMR1, METAP1, C17orf75, GBE1, EIF2S2, DMC1, PPA2, TARS1, N4BP2L2,
MAGEA12, SEC24D, COPS5, RSL24D1, FGB, PSMD7, MRPL13, HSD17B1, CBX1, SMCHD1, PRKDC, IL2, SLC7A11, LSM8, SEC62, DMAC2L, NAP1L1, TMED10, UFSP2, EXOC7, ERBB3, CLEC2B, SLC6A2, ZNF83, AK4,
ATXN1, MPC2, AKAP11, CNIH4, VAMP7, ZIM2, ADAMTSL4, CCNI, ITGA10, LAMTOR5, MMADHC, PRRC2C, RHEBP1, PPCS, HPSE, CMTM6, UQCRB, HSPA4, TINF2, ULBP2, NAB1, TSC22D3, ARNT, YTHDC1, TMPRSS4,
SREK1, POLR2K, SPG11, ADNP, TMEM168, WASHC5, WARS2, NEK7, THBS1, NAA11, SRP9, SMARCA5, EIF3E, RANBP9, WASF2, ABCA6, SDHB, ATRNL1, UBA3, MCM2, HPF1, MAP3K9, MLH1, IVNS1ABP, CNTRL,
RNF13, TM2D1, ACOT13, ANKS1B, BUB1B, MTO1, UGP2, PIAS3, GABPB1, PHKB, MBD2, CETN3, TEAD3, RAB1A, PPWD1, PCSK6, MORF4L1, TBCA, NDUFA6, ZNF529, VPS54, EFCAB14, KCNK1, PDS5A, PRND,
TLK1, SAP30, HELZ, CNIH1, AGGF1, GNAI3, ZNHIT3, ZNF212, ARPC3, SERPINA5, CDK2, FETUB, KCNN4

Decreased expression (197):
RPS28, FOS, BMP2, PITPNC1, GADD45B, STUB1, PIGQ, SLC4A1, KEL, XAF1, URB2, TIMM44, AHSP, TUBB4B, TTC13, UBAC1, TTC38, FLAD1, VCAM1, CHST8, GRIA4, GAL, APBA2, NME3, MYL1,
CORO1A, BCS1L, NOP2, TMEM115, VWA5A, CSTF2, MYL9, MYO1F, ALAS2, ABCB9, PLBD1, ETV3, RHAG, EGOT, ITGA8, SCO2, MLF2, LINC02249, ASB13, CST7, TXN2, NUBP2, CSRP1, EPB42, CARD9,
EIF2D, WRAP53, PARM1, FLT3, PDZK1IP1, XYLT1, DGCR5, TMEM121, ASB6, MAN1B1, COX15, SCLY, CHST12, ENDOG, TRIM8, PYCARD, JMJD4, ICAM1, NKG7, DEXI, NXN, CTSW, TGFA, SETD3, IL1RAPL1,
ENDOD1, MYOG, LDAF1, CUTA, H2AX, PLVAP, RASSF1, PKIG, PAPPA2, ABHD14A, TEK, CSTA, BSCL2, BLM, EIPR1, TPD52L2, CTSG, TOR1A, ICAM4, CC2D2B, CD160, IFIT1, EFHD2, WWOX, ITGB2,
CSRP2, LHPP, SNCA, FZD4, ZNF91, ABHD17A, IL1B, KAZN, OGFOD2, LYZ, MNDA, FAM110B, UROS, SLCO2A1, TNFSF13, RITA1, CD247, MYF5, DMTN, MIPEP, ERCC6L, CDH15, JUP, ACSS3, KLF1,
TNFAIP3, TEX41, HES1, EPS15L1, CNN1, SHQ1, LAS1L, NUDT7, HMBS, FCN1, RUVBL1, TBX21, TXLNG, NINJ2, GNA11, CCDC81, EFNB2, HBD, TAGLN, TSPAN4, KRT38, CSNK1G2, GFI1B, TCTA, COG2,
KCNS3, CDH6, RAB26, DPM2, PRR5, CDKL5, OGFRL1, KYAT1, ASMT, IRF6, RNASE3, ST6GALNAC2, GPR32, IRF2BP1, MX1, PLK2, XK, ARHGAP22, NTHL1, INTS11, SMURF2, CPAP, ISG15, LUZP1, NPRL2,
TMEM51, PTCD1, STXBP2, SNPH, B3GAT3, GATD3, TG, MYLK, BBLN, CHRNA1, CORO1B, PRLR, SURF2, CX3CR1, DNAJC11, LMOD1, RALY, KCNK12, ADGRG3, PPP2R5E, LILRA2, DNAAF5
